Organism: Mus musculus
Source: Enrichr library TF Perturbations Followed by Expression
Set type: genes differentially expressed after knockdown, knockout, mutation or overexpression of the named gene
Resource: http://www.ncbi.nlm.nih.gov/geo/

Up-regulated or higher (246):
Actb Actg1 Actr3 Adgrg3 Ahsp Akr1a1 Anp32e Arhgdib Atp5f1e Atp5if1 Atp5mf Atp5mk B4galt1 Bag1 Bhlhe40 Birc5 Bloc1s2 Brk1 Bud31 Casp7 Ccna2 Ccnb2 Cd34 Cd37 Cd48
Cd52 Cd74 Cd81 Cdc25b Cdk1 Cdk19 Cdk5rap1 Cdkn3 Chchd1 Chchd10 Chdh Ckap2l Ckap4 Cks2 Clec4d Clic4 Cnn2 Cnn3 Coro1a Cox4i1 Cox5a Cox5b Cox6b1 Cox6b2 Cox6c
Cox7a2 Cox7a2l Coxfa4 Crip1 Cst3 Cst7 Ctdsp1 Ctsg Ctss Ctxn1 Cuta Dbi Ddx3y Dhrs3 Dmac1 Dntt Dusp1 Dynlt2b Eci2 Eef1b2 Emp1 Erp29 Exosc9 Fbxl14 Fbxw4
Fcer1g Fos Fxyd5 Gas5 Gdpd3 Glipr1 Gm2a Gmfg Gng10 Golm1 Gpx1 H2az1 H2bc13 H2bc21 H2bc4 Hars1 Hddc3 Hint1 Hint2 Hmgb1 Hnf4a Hnrnph2 Hnrnpul1 Hpse Dap
Idh3g Il1r1 Jpt1 Jun Kbtbd2 Khsrp Kpna2 Krtcap2 Laptm4b Lbr Lgals1 Lrrc40 Lsp1 Ly86 Mef2c Mn1 Mpeg1 Mpo Mrpl11 Mrpl30 Mrpl52 Mrps21 Mrps24 Myl12a Myo1h
Ncoa7 Ndrg1 Ndufa1 Ndufa13 Ndufa2 Ndufa3 Ndufa5 Ndufa6 Ndufb11 Ndufb3 Ndufb5 Ndufb7 Ndufb8 Ndufc1 Ndufs7 Ndufv3 Nedd8 Nkg7 Notch1 Nr1i3 Nr2f6 Nt5dc2 Nuf2 Oaz1 Ostm1
Otub1 P2ry14 Padi2 Pam16 Paox Pdcd5 Pdgfrb Pet100 Pf4 Pfdn5 Pfn1 Phpt1 Plek Pomp Pop4 Ppdpf Prc1 Prim1 Psenen Psmb5 Psmc4 Ptpn18 Pttg1 Rab44 Rabgap1l
Raver1 Rbms1 Rell1 Retreg1 Rgs10 Rnase6 Rnf141 Rnf26 Rpl31 Rpl34 Rpl35a Rpl36 Rpl39 Rpl41 Rpl8 Rplp0 Rps15 Rps15a Rps21 Rps26 Rps27a Rps27l Rps29 Rps8 S100a10
S100a8 Satb1 Scamp3 Scnm1 Sdhb Sec61g Sh3bgrl3 Slc14a1 Slc22a3 Slc35e3 Slc71a2 Slirp Smap2 Smim1 Snhg6 Snhg8 Snrpd1 Snrpe Snrpg Srpk2 Thbd Thumpd1 Tipin Tmem18 Tmem223
Tmem234 Tmem42 Tmsb10 Tnfaip8l2 Tnfrsf21 Top2a Lcp1 Tpm2 Tpm4 Ttc13 Tyrobp Ubald2 Ubc Ube2c Ucp2 Uqcrc2 Uqcrh Vim Wdr1 Zc3h4 Zc3hav1l

Down-regulated or lower (258):
Abcg2, Aco2, Adgrg1, Afap1l1, Ahsa1, AHSA2P, Aldh1a1, Aldoa, Angpt1, Ankrd13a, Arap1, Atp5f1b, C1qbp, Cacybp, Calr, Capn15, Ccnl1, Cct3, Cct5, Cct6a, Cct7, Chordc1, Cic, Cish, Clec2d,
Clk1, Col4a2, Coro2a, Cpne2, Cse1l, Csgalnact1, Ctse, Dcaf13, Dctpp1, Ddit4, Ddost, Def8, Dgkz, Dnah11, Dnaja1, Dnajb1, Dnajb9, Dock2, Dstn, Dusp5, Dynll1, Eef1a1, Egr1, Eif1b, Eif3d,
Eif3f, Eif4a2, Emilin2, Hlf, Etfb, F2r, Fau, Fbxo9, Fiz1, Fut8, Gar1, Gars1, Gata2, Gcsh, Gfi1, Glo1, Gnl3, Gramd1a, Gstp1, GVINP1, Hk2, Hmgn3, Hsp90ab1, Hspa1b, Hspa5,
Hspd1, Hspe1, Hsph1, Ifi27, Ifitm3, Ighg1, Ighg3, Ighm, Iglc2, Il5, Irf1, Irgm1, Isg15, Jagn1, Jchain, Jdp2, Kcnj14, Kcnn4, Kdelr1, Klf9, Klhl42, Klhl6, Krt18, Kti12, Ldha,
Lgals3bp, Llph, Lmo2, Lrrc8a, Lrwd1, Ly6e, Lyl1, Macroh2a1, Manf, Maz, Mbd6, Mcl1, Med7, Mfng, Mogs, Mpdu1, Mrpl12, Mrpl24, Mrps12, Mrps6, Mrto4, Psap, Mtmr9, Muc13, Myb,
Mybbp1a, Mycn, Myl10, Nmi, Nap1l4, Ndufs3, Neat1, Nfe2, Nfkbia, Ninj1, Nlrc5, Nomo1, Nop2, Nop56, Nploc4, Nsun2, Nucb1, Nudc, Nupr1, Paip2, Parp12, Pcbp1, Pdcd6, Pdxp, Phkg2,
Pigq, Pik3ip1, Pim1, Pkm, Plaat3, Polr3gl, Ppa1, Ppan, Ppic, Ppil1, Ppp2ca, Pprc1, Procr, Prpf19, Prpf8, Prpsap1, Psat1, Psma4, Psmb10, Lars1, Pttg1ip, Pygl, Rbbp7, Rbck1, Rbm43,
Rbm45, Rbmxl1, Rcn3, Rgs1, Rnaseh2b, Rnh1, Rpl10a, Rpl12, Rpl22, Rpl3, Rpl36al, Rpl36a, Rpl38, Rpl4, Rpl6, Rpl7a, Rplp1, Rpn2, Rps19bp1, Rps23, Rpsa, Ruvbl1, S100a6, Samd9l, Saraf, Sec23b,
Selenok, Selenos, Senp3, Shisa5, Slc18a2, Slc3a2, Slco4a1, Smim15, Smim3, Smyd2, Snx17, Snx3, Socs2, Spcs3, Spns2, Srm, Srp9, Srpra, Stip1, Tap2, Tbxas1, Tcp1, Tecr, Tek, Tfec,
Tgm2, Tie1, Timm23, Tjp1, Tle5, Tmbim6, Tmem176b, Tmem40, Tmem87a, Tmem98, Tnfrsf25, Tnip1, Tomm34, Tpi1, Tpst2, Traf3ip3, Trim28, Tspan4, Tsr1, Tuba1a, Tuba1b, Tuba4a, Uba7, Ubxn1, Uqcrc1,
Uspl1, Vamp8, Vcp, Xab2, Xbp1, Xist, Ybx3

Gene list: SRF KO MOUSE GSE23556 CREEDSID GENE 175
Study: GSE23556
